Organism: Homo sapiens
Source: Enrichr library LINCS L1000 Chem Pert
Set type: genes differentially expressed after treatment with a drug or compound
Resource: https://clue.io/

Up-regulated or higher (19):
- ANKRD2 (ankyrin repeat domain 2)
- ANXA2P1 (annexin A2 pseudogene 1)
- ANXA2P2 (annexin A2 pseudogene 2)
- BIRC2 (baculoviral IAP repeat containing 2)
- CAPN1 (calpain 1)
- CAPN10 (calpain 10)
- CCNA2 (cyclin A2)
- CLEC4A (C-type lectin domain family 4 member A)
- CRYZ (crystallin zeta)
- EBP (EBP cholestenol delta-isomerase)
- EMILIN1 (elastin microfibril interfacer 1)
- GTF2H3 (general transcription factor IIH subunit 3)
- INF2 (inverted formin 2)
- ING1 (inhibitor of growth family member 1)
- MRPL24 (mitochondrial ribosomal protein L24)
- NPAS1 (neuronal PAS domain protein 1)
- PKP3 (plakophilin 3)
- TEP1 (telomerase associated protein 1)
- ULK2 (unc-51 like autophagy activating kinase 2)

Down-regulated or lower (11):
AIMP2, PYGL, SH3BP5, FPGT, NAXD, GAS7, EED, AIF1, FNDC3A, AURKA, GYPB

Gene list: CPC006 HT29 6H-osi-906-10.0
